Organism: Homo sapiens
Source: Enrichr library RNA-Seq Disease Gene and Drug Signatures from GEO
Set type: genes differentially expressed between conditions of a GEO RNA-seq study
Resource: http://www.ncbi.nlm.nih.gov/geo/

Up-regulated or higher (497):
KAT7, MTND1P23, TMCO1, ITSN1, HIPK1, FSTL1, GIGYF2, H2AC7, AGO2, CAV1, MTATP6P1, RAB7A, RPL28, IGF2BP1, TNC, TAOK3, RPL13, RP11-325O24, ATP5PF, RP11-777B9, CORO1C, TRA2B, UBB, TTC17, SYNPO,
RPL3, RACGAP1, H2BC4, PRPF40A, H2BC9, ARID2, UBA52, PSMB6, OLFML3, FXR1, RPL36AL, H2BC13, RPS5, UBC, CFL1, ROBO1, ADAR, NUFIP2, NCOR1, ASAP1, RPS6, PLXDC2, RPL30, SF3B3, RPS29,
CCT7, CES1P1, PABPC4, PSMC5, RP11-641D5, RDX, MORF4L1, H2AC6, CFDP1, SARS1, COPS2, FTH1, GADD45GIP1, RPL23AP42, ADAM9, SSR1, PRPF38B, LAMB1, FLOT1, EPHA2, MAN1A2, G3BP1, MT-ND4, IK, RPL10A,
PPM1G, MMP1, NGRN, SON, CSDE1, SETX, ELL2, MT-ND5, SHTN1, SNRNP70, UBR4, RPL7A, ATP8B1, SEC11C, CPD, GTF2F1, PTPRA, PPP1R10, EIF4A1, ST13, GORASP2, GNB1, KPNA6, SPEN, BAZ2B,
MED13L, MT-ND6, RPS3, PRRC2C, BTF3, HMGB1, SS18, MSN, RPL21, CNBP, GPBP1L1, ATP1B1, PDIA3, RPS8, MCM3, RAN, CITED2, GADD45A, B2M, USP22, DLGAP1, VIM, SEC24B, U2AF2, RPL26,
PEG3, RPL32, RGL1, RPL18, CALD1, RSRC2, RPS13, EIF4G2, H2BC12, CCND1, RPS10, CHAF1A, TPI1, ARHGDIB, ATP2A2, LTAP1, ANXA5, MT-ND2, SF3B2, EEF1G, ARID5B, PSMD4, PAPPA, LMAN1, BRD7,
SSRP1, TGFBI, SNHG32, CCDC34, EIF4H, RPL17, NUP58, SLC25A5, SF3A1, ARID1A, EIF3B, RNF181, EIF3E, ATF4, RPL4, C18ORF21, YWHAE, SIPA1L1, TIPARP, STAG2, EI24, CALR, HMGB1P5, SLC7A1, DDAH1,
BACH1, PCDH7, CSNK1A1, AP000769, NOLC1, DUSP6, MRPS6, ZPR1, UBE2D3, HMGB2, MT-ND1, HAX1, MT-CO2, TMED2, RPL36, NCAPH, RPL19, RCN1, RPS2, SF3B1, CHD2, KIF5B, RPL7L1, RPSA, H2BC8,
PSMD1, SLC38A2, BRD2, OGA, ANKRD17, RPL35, TMBIM6, PTTG1IP, KDM5C, TCF4, MYL12B, SMARCC1, MT-ND3, RPS4X, NFE2L2, MTRNR2L10, CD164, LAPTM4A, ERAP1, UQCRH, XAGE1B, CNOT1, IQGAP2, RPS23, TCF12,
C9orf78, RPL23, MAPRE1, RPS11, SLC25A6, IL1RAP, UBE2Q1, HNRNPL, SPAG7, CMSS1, RPS15, PCBP2, RPL27A, ARL6IP4, UHMK1, BTBD3, KPNA2, RNF40, RPL23A, HSPA5, ITM2A, RANBP2, CES1, ESF1, RSL1D1,
CALM2, EIF3D, TIMP1, MYH9, CHD7, MTHFD2, RPS7, HSPA4, MACF1, HSPA8, NFE2L1, NUP98, MAN2A1, AKAP8L, RPL11, RPS18, CKAP2, ANXA1, EIF3C, BAZ2A, NONO, DDX5, ATP5MK, RPL34, NDC80,
RPS15A, COX4I1, H2BC5, MAPK1, ACTG1, CREBBP, LMO4, ZFP91-CNTF, EIF3H, RABGGTB, RPL41, CAPRIN1, H2BC18, SYT1, ERCC3, RPS24, RPS14, YBX1, TRMT112, POLR2A, ARHGEF2, TMSB10, CAP1, RPS20, NDUFB10,
CHCHD2, CLTA, EPB41L2, ITPRID2, GOLGB1, GTPBP4, MT-CO3, RIMBP3C, SPARC, PTPRK, SRRM2, RBM39, PXN, ZFR, CWC15, MARS1, BASP1, RPL36A, CLSTN2, PRKCSH, WNK1, CEP350, RPS3A, RPL22, PSME4,
DAD1, KMT2C, ADIPOR1, YES1, XRCC6, NCAPD2, BOLA2B, CDC42, SLC25A3, RACK1, DLC1, PCSK2, EIF4B, MT-CO1, IMPDH2, TOPBP1, STOML2, RPL5, TPT1, MAP4K4, PSMD7, PPIG, CDK14, RPL6, CLTC,
RNF10, UBA2, MKI67, KRT18, NPTN, NACA, CCT3, EIF2S3, PPP3CA, NPM1, DPPA4, HIPK3, PTBP1, TFRC, FLNB, GOLM1, LRP6, PABPC1, SUPT6H, H2BC21, MEAF6, RPS12, H2AC8, PKP1, RPS17,
RERE, CCT8, UBE2L3, SLC3A2, HSP90B1, PCNA, CSRP1, CCDC47, DDX23, DDX6, RPL37A, MPRIP, DNAJB6, TENT5A, RPL29, GON4L, DDX56, CNN2, IPO7, BOD1L1, STIP1, PSME1, BTBD9, PRMT5, ZNF704,
PIP5K1A, RPL31, INTS6, CBX3, RAB13, SLC7A11, STAT1, TAOK1, ZNF721, DHX38, RPL24, RPL14, NR0B1, KDM6A, C11orf58, EIF4G1, CALM1, NOP56, PA2G4, XPOT, HNRNPA2B1, PRPF8, TUFM, RPS27, NCOA1,
SERPINE2, TOP1, RPS19, KDELR2, IFI16, PUM1, JUN, RPL8, SND1, EBNA1BP2, LAMC1, DICER1, CYYR1, ATP6V1G1, MCL1, WAC, WARS1, EIF3G, DHX15, FN1, EEF2, RPL7, GNL2, DDX3X, RGPD6,
PCDH9, SAE1, RPL35A, FTL, EGR1, SMPD1, HNRNPH1, RPL39, PKM, GATC, HYOU1, SH2B3, TAF1D, RPL13AP5, CCT2, TSPYL2, SIK3, TPM2, RPS25, ACTN1, EP300, GNL3, PDCD11, EIF3I, ATP1A1,
DNMT1, RPL38, TNFAIP6, TCF20, JMJD1C, HSP90AB1, HMGN1, CHD4, APP, WBP11, CD47, LLPH, MTND2P28, PSMB2, CTR9, EEF1A1, HDLBP, BCOR, PRRC2B, HOMER1, ILF2, RPL37

Down-regulated or lower (493):
SYNE2, TOMM5, PALS2, OSBPL8, ATP5PB, ALKBH5, RGPD5, NEDD4, CLNS1A, C7, PCM1, PPIP5K2, FASN, TMEM106B, UQCRQ, TRMT9B, ANKRD26, HNRNPA1, ZYG11B, SYNJ2BP, CHD3, RBMS1, OXCT1, HSPE1, MAP4,
TUBB, CHD1, TXNRD1, SRI, DYNC2H1, TMPO, SMARCA1, AKAP11, HSP90AA1, CIP2A, CLIC4, RPLP2, RAB8A, JPT2, ICE2, LPGAT1, KLHL23, EPB41, ATP11C, FLRT2, HLA-DQA1, MTOR, ACAT1, DHX9, AKAP12,
NELL2, PAPOLA, H2AZ1, ORC4, DNAJC7, AIDA, RPAP2, THOC2, DLGAP5, HMGN2, IMMT, EPRS1, SRSF6, MAP1B, SMC6, CDH11, LOC102724560, MRPS27, SLC25A24, CEP83, EIF4EBP2, RBMX, CAND1, AKAP9, STARD7,
TMEM230, FLI1, CAPN2, DNM1L, DPYSL2, PTMA, FNBP1L, CD99, CUL3, FGF23, FAM111B, PSMD14, MARCKSL1, UBA5, RO60, POGLUT3, GLG1, IFT81, ZRANB2, SET, RB1, KTN1, HNRNPR, PPP1CC, NAE1,
PHIP, ARL10, CNOT2, UIMC1, CPAP, H1-2, HNRNPM, RAP2A, LUC7L3, UHRF1, MTDH, CCT5, NCBP1, IVNS1ABP, UGT3A2, PLPP6, CSE1L, GPX8, HMGCS1, ATF5, TUBA1A, ZEB2, C5orf24, ABCE1, IMPACT,
H2AZ2, USP1, USP9X, MORC4, SRSF10, NFIC, HSD17B12, SMARCA4, CYP51A1, STMN1, WDCP, STK24, CCDC18, NIN, BCLAF1, PEG10, AHCTF1, DNAJC2, BAG2, GNAI2, IDH1, CCDC14, TLE5, MPHOSPH9, CNOT7,
TIAL1, BLM, VPS13A, ELOVL6, LBH, HSPH1, HNRNPH3, HINT1, NCAPG2, BDP1, TUBB3, HSPA1A, SREBF2, MSMO1, DDR2, CAV2, KIF14, MAPK6, GPI, STK26, QKI, ATR, H2BC7, ZFP62, SRP9,
HMGCR, SHLD2, ZNF770, MYH10, IQGAP1, WASHC4, FAT4, GSTP1, MACROH2A1, SACS, NEFH, NUCKS1, KIF20B, NUP50, HNRNPDL, USP34, PDHA1, IDI1, MLLT11, PCNX4, PRKD3, TTF2, PTPRS, SLTM, DAPK1,
CLASP2, TCP1, AP1S2, SOD1, H2AC12, IPO5, SCD, NCKAP1, NPTXR, VRK1, ADH5, CEP78, LDHB, PAFAH1B1, WDR43, XRCC2, RHOBTB3, RAB1A, MT-ND4L, SLC26A2, PTGER3, KIF23, PLEC, RSF1, TOP2A,
CHORDC1, PPP1R1A, BAZ1A, GNAS, GSTA4, PGRMC1, F2R, TPGS2, PAPSS1, CENPE, HOOK3, H4C5, PTP4A2, GMPS, SFT2D2, TXNDC5, LOC102724594, RBBP6, FZD4, MIA3, PDS5A, NRDC, ASPM, MCCC1, PRKCB,
FNDC3A, HMCN1, NUSAP1, PLOD1, IPO9, MIS18BP1, HOOK1, SUGP2, NUCLEOLIN, VPS26A, NASP, STEAP2, GARS1, H3C12, HSPA9, ZDHHC20, HNRNPK, DDX17, EPM2AIP1, SNX6, SOX11, ZNF146, PDZD8, APEX1, CFLAR,
LONRF1, CBX5, UBQLN1, ZNHIT6, SLC35A3, CEP290, ANKRD36, PPA1, UCHL5, HNRNPA3P6, BLOC1S6, ZNF302, WWC3, MBNL3, MTRNR2L1, PBRM1, PPP1R14B, LRRFIP1, TIA1, TBC1D15, FANCI, FDPS, HELLS, TCF3, GMFB,
ACAT2, KCTD20, RABL6, ASH2L, SLK, TRPM7, MANEA, STT3B, XPO1, TPM4, ZNF326, SAR1A, API5, EYA3, PSG2, NDUFS1, ATMIN, PNRC2, HMGN5, PPEF2, UBXN4, NEFM, ELOVL5, AK7, ANP32A,
ATP5IF1, IGF2BP2, SMCHD1, TPX2, LCMT2, ZC3H13, SRP72, SRSF11, CDK5RAP3, OPA1, LRRC40, SORD, MFN1, PDS5B, EEF1B2, ZNF121, ATP5PO, ACTB, ANXA6, GDF11, PPIB, TTC3, PRRG3, PLCG2, CUL5,
RCN2, ATXN7L3B, CACYBP, UROS, LIN7C, ZHX1, NQO2, DEK, ADSS2, ANTXR1, HNRNPA3, CENPF, EXOC7, FDFT1, GNPAT, SLC39A6, LBR, STK25, TUBA1B, CCT6A, H3C3, ARF6, CSNK2A1, TCAF1, CANX,
HSD17B4, CDC27, ARHGEF12, PRDX1, ANP32E, DCTN1, ZNF655, MYL6, CTTN, PPIA, CIT, ANXA7, LPAR4, GCFC2, ORC2, ATP2C1, LDHA, ZNF33B, NCOR2, AMER2, EID1, CCDC88A, HSPD1, ZNF33A, SEPHS1,
NPM1P40, TARDBP, SUPT16H, KIF18A, FADS1, C4orf46, MAP1A, MAFF, HNRNPU, CEP152, BAZ1B, DNAJA1, XPO4, TMEM248, CNTRL, COL1A2, RDH11, ARPP19, KYAT3, CCDC25, CDC50A, ANLN, ZNF638, PRKDC, RPA1,
VPS29, MMS22L, ALDOA, PSIP1, EIF3A, RTN3, LMNB2, SLC38A1, HIF1A, PRXL2A, SERBP1, BCL11B, CPLANE1, FUS, UPF3A, STAG1, MRPL42, KPNA4, RAVER2, AC010970, NLN, ZDHHC17, CCNG1, NSD2, RMND5A,
SQLE, KNL1, SENP6, COPB2, MATR3, PSMD12, XPO7, ATM, CLVS2, CEP55, BLTP1, HSBP1, CNDP2, SMC3, SERPINH1, PFN2, GNB4, DOCK7, PEBP1, POLA1, ALDH7A1, CTNNAL1, ELK3, DYNC1H1, GNAI3,
RAD23B, NAP1L1, MARCKS, H1-3, CDCA7, MAT2A, PPP2R1B, RRM2, TMEM123, ZFYVE16, MT-ATP8, DHFR, FADS2, MTRNR2L8, DDX42, PTPN11, KIF1A, BRCA2

Gene set: RNPK1 A673 knockdown GSE60890
Study: GSE60890
